Organism: Homo sapiens
Source: Enrichr library L1000 Kinase and GPCR Perturbations
Set type: genes differentially expressed after knockdown, knockout, mutation or overexpression of the named gene
Resource: https://clue.io/

Up-regulated or higher (300):
AAR2 ACTR5 ADAMTSL2 AKIRIN2-AS1 ANGEL1 ANKMY1 ANKRD26 APC2 ARL15 ASIC2 ASMTL-AS1 ATG4B B3GALT4 B3GAT1 B4GALT7 BAIAP2L2 BPTF BRF1 BTNL2 C3orf36 CALCR CARM1 CASS4 CCDC30 CCDC40
CCKAR CCL25 CCNP CD5 CEP250 CFAP74 CHMP1A CHRNA10 CHRNE CHRNG CLPX COL4A3 COQ8A COX10 CPLANE2 CPT2 CRHR1 CRYAA CRYBB2P1 CRYBG2 CSNK1E CSNK2A1 CTAGE9 DCAF4 DCAF7
DDX41 DEF6 DHODH DISC1 DLX6 DNAAF5 DNAJB14 DNAJC16 DOCK6 DPP3 DRD2 DRD4 DSTYK DUSP7 EFCAB14 EIF2B5 EML3 EMX1 ERN1 EXTL3 FAM106A FAM182B FAM186A FCN2 FLJ11292
FTSJ3 GDF2 GJC2 GM2A GMEB2 GNAI1 GNL3LP1 GPR153 GPR157 GPR3 GPR4 GPR45 GPX5 GRTP1 GTF3C1 GUCY1A2 H3C12 HCFC1 HCG9 HES1 HIF1AN HINFP HOOK2 HOXA3 HTR1A
IBA57 ID2B IFT27 IKZF4 IL1RN IL21 ING2 ITGA9 JAK3 KAZN KCNH4 KCNJ5 KDM4A KDM4C KDM5A KIAA0087 KIF17 KIF26B KMT2D KRT36 KRT84 KRT85 L3MBTL1 LAD1 LAGE3
LANCL2 LCAT LIM2 LINC00474 LMAN2 LOC100130741 LOC100131532 LOC100506571 LOXL3 LPAL2 LPAR2 LUZP4 LYPLA2 LYPLA2P1 MAB21L4 MAPK4 MASP2 MAST2 MAU2 MC3R MCF2 MEAK7 METTL13 MLN MMACHC
MMS19 MON1B MPIG6B MPPED1 MRNIP MRPL19 MRPL44 MTF1 MTHFSD MTM1 MTRF1L MUL1 MYH7B NASP NAT9 NCBP3 NCR2 NDOR1 NFATC4 NFS1 NMT1 NPHP1 NPY4R NR5A1 OR2S2
OR3A3 OR6A2 OSBPL2 OSBPL7 PAFAH2 PARP1 PAX1 PAX7 PBXIP1 PCDHGA1 PCDHGA10 PCDHGB5 PDCD1 PDE4C PDE4D PDE7B PDZD7 PI4KB PLAGL2 PMFBP1 POLR2B POU6F1 PRDM11 PROP1 PRPH2
PRUNE1 PSG11 PSMC5 PTGER1 PTPRF PXDN QPCTL QTGAL RBL2 RDH8 REPS1 RFX3 RGS12 RNF40 RNF5 RORB RPL18 RPL39 RPS13 RRP8 S100G S1PR2 SAA3P SCAMP3 SCAND2P
SCN10A SDHB SEMA3F SF3A3 SGSM2 SH2D3C SHBG SIGLEC8 SIRT4 SLC35F2 SLC4A5 SLC67A2 SLC7A4 SMARCAL1 SMARCD2 SMG6 SMNDC1 SNX29P2 SP2 SPATA6L SPG7 SPIDR SPN SRRT SRSF11
STRADA SUGP1 SYF2 TACR1 TAOK2 TAS2R1 TAS2R14 TBC1D2B TBCD TCF20 TIAM2 TIPRL TM2D1 TMEM161A TMEM212 TMEM39A TMSB4Y TNNT3 TNPO2 TNR TP53AIP1 TPSD1 TRADD TRAPPC10 TRIT1
TRPM1 TRPV5 TTI1 TTLL5 TTTY2 UPF1 URB1 WDR59 WDTC1 WNT2B WNT7A YEATS2 YME1L1 ZC2HC1C ZGPAT ZNF154 ZNF205-AS1 ZNF235 ZNF3 ZNF362 ZNF671 ZNF75D ZNF8 ZNF835 ZZEF1

Down-regulated or lower (300):
PBOV1, LILRA2, HNRNPC, STRN, CHAT, NIN, UTP6, PLEKHH3, RPGRIP1, ELK4, BFSP2, MAP2K5, BET1L, HOXD13, FAIM2, ME3, LHX1, PCDHGB6, RPUSD2, MPV17, POLR3F, PNMA2, RBMS2, ASPHD1, ZIC4,
DPH5, LBX1, KIF18A, CYP7B1, LINC00472, FKBPL, SAMD4A, ZNF280B, GIPR, HNRNPUL2, RFXAP, RPS7, ASMT, PPP1R2C, SCUBE3, INVS, AFF4, PLK4, SLTM, OR2B6, GLE1, TBC1D22B, DGKI, ZNF613, TREM1,
FGF6, MAPKAPK5-AS1, TRMO, ZFX, GAB1, MID1IP1, UCP3, PUM2, ZNF197, CDK3, DDX3X, APC, ELP6, TBCE, AKAP6, DGKE, SMIM2, LOC100294145, KCNQ3, DRD3, CABP2, TADA2A, HTR1D, CCDC33, GABPB1,
MYEF2, MKRN7P, DUSP26, RAB3D, SCGB1D2, MSH3, ERC2, LINC01963, CLASP2, CLIP4, LIG4, GNG3, FGF23, BTN2A3P, LAMA1, NUP88, CCN1, CRYBA1, RUNDC3A, SMAD4, PEAK1, HRH3, EHMT1, OR2H2, CHML,
CMA1, PRMT8, CAMK2B, CDK5R2, LARGE1, ZNF219, GOSR1, ELAC1, ARMCX4, MMP27, NTN3, CAPN2, SHANK2, BTF3, MEGF6, RASL10A, TAF9, USP15, CIITA, WASHC4, KLF12, EXOSC2, MINAR1, PHAF1, H2BC3,
BLVRA, CPLX2, ZNF460, AMHR2, POU3F4, AZGP1P1, SCLY, NOCT, TPM1, TEX28, KCNA4, TEDAR, NAV3, UBR2, PCBP1, PTPN21, ZNF174, HAT1, EXOG, PCIF1, SMC4, DCAF13, GLP2R, MYCNOS, THOC5,
GNB1L, NHLH2, ARK2N, SPACA1, HNRNPU, SHISAL1, CNGB3, FKBP15, CMKLR2, SP1, CSF2RA, ACP1, F2RL3, NOL12, AHNAK, AGAP2, LRRC75B, IP6K1, PKMYT1, PYGO1, CDC25C, ACTL6B, PDE11A, LILRB2, MTHFR,
NFYB, HTR5A, SYT2, SLC39A9, P2RX3, HCRTR1, CZIB, TUBB6, LRAT, CRACDL, BRAF, SYNGR3, RAD51, H2BC15, SPEF1, TSPAN2, UBE2B, PSMC3IP, CENPN, GALR1, IMPG2, PTPN18, RPS6KA6, H4C13, H4C8,
PIAS2, ABCB9, RAP1GAP, ST8SIA2, CCIN, SSX7, EFNA2, AKIP1, EFNA5, B9D1, LOC646934, H4C6, LOC257152, RUNX1, SSTR5, ZNF24, IGHG1, WNT8B, CENPO, ATP6V1G2, SLC5A7, SLC13A2, CAMTA1, XIAP, FKBP8,
SLC19A4P, CCDC82, NR1I3, DPEP2, CAMK4, PPEF1, PSMC6, EXO5, HCFC2, C19orf73, KRT9, PVT1, XBP1, RGR, FANCC, SUZ12, NECAB2, HUWE1, BLTP3B, IQSEC2, GPRIN2, GADD45A, CEP97, ACHE, OTUD7B,
SPC25, AOC4P, TMEM209, PLAAT2, SSTR1, KLK15, ATP2B3, DSCC1, GOLGA1, DNAJC6, CCT6B, DNAJB12, PPIAL4A, CEMP1, RABL6, PARVB, CCT8L2, IRGC, EIF5, HTR6, RAB35, IGF2BP3, INTS7, CBLB, SYNRG,
PPP2R5A, ATAD5, SAV1, AUNIP, EIF5A2, ABCC8, BST1, SOX14, DUSP8, SFRP5, RXYLT1, CASR, CPNE6, H2AX, ZXDB, ADPRM, PIN1P1, NKX2-5, C5AR2, TRMT9B, SYT5, PAPPA2, DST, CDKL5, KCNH1

Set: IRAK1 knockdown 96h HA1E
